Gene list: doxylamine-1473
Species: Homo sapiens
Database: Harmonizome dataset CMAP Signatures of Differentially Expressed Genes for Small Molecules
Set type: small molecule perturbation
Association: gene-small molecule associations by differential expression of gene following small molecule perturbation
Measurement: gene expression by microarray

Increased expression (98):
AAGAB AAMDC ABCB9 AGPAT3 ALDH4A1 ALPK1 AP4E1 APP APPBP2 ARHGAP33 ARHGEF15 ASB1 ATG13 BAHCC1 BICD2 BMP8B C5AR2 CALM1 CCDC85C CDKN2D CEACAM4 CFHR4 CIB2 CLCF1 CPB1
CRLF1 CRTC1 CUZD1 CYP2R1 DNAJB12 EDNRA EHMT2 EMC1 ENGASE ENPP4 EPHB2 ETNK2 FBXL7 FBXO4 FEZ1 FUT6 GGA1 GLB1L GOSR2 HAMP HBEGF HDAC11 HFE HNRNPA0 HS3ST3A1
IGFBP5 IRS2 KCNAB1 L3MBTL1 LMAN1 LPCAT4 MAPK8IP1 MAPKBP1 MRPL41 NDRG2 NFAT5 NLGN4X NOAZFP OAS2 OAZ3 OSGIN2 PGAP3 PHLPP2 PKNOX1 POFUT1 POU3F4 PPP4R3A RAB3GAP1 RAB6A RARRES2
RER1 RNF170 SHANK1 SIGLEC6 SMAD3 SNHG14 SPTBN1 SWAP70 SYT5 TERT TLE2 TMC6 TMCC2 TMEM242 TRIM5 TRPV1 USP34 WHRN WNT16 ZFTRAF1 ZNF227 ZNF365 ZNF419

Decreased expression (99):
FAR2, ADM, SND1-IT1, AGO1, SLC29A3, VEGFB, POLH, SLC22A14, ZBTB22, GABRB2, PTPRU, ERN1, ARRB1, CNNM1, SEMA4D, C19orf73, ELP3, RLN2, SEZ6L2, MC1R, MEFV, ATF3, ACSF2, ZC3H12A, NOD1,
TNKS2, PIK3R2, PRR14L, ZNF350, CLEC16A, ITPKB, NUDT18, TOP6BL, ALOX12P2, DGAT1, PCDHA9, RBM15B, RIN2, MTHFSD, PLEKHO2, ZSCAN31, ERMAP, PRR4, FBXL15, ACTG2, C1orf105, BCL2L2, TTC33, CENPB, ARMC6,
ZNF586, CDK5RAP2, SUSD4, PTK6, SARS2, SMPD2, QSER1, LAMA3, DCAF17, KLHL25, H2AC14, CLCN2, FURIN, LZTR1, ACADS, SHPK, STARD3, ERCC4, CTDP1, RNF126P1, ACVR2A, PROCR, DYRK3, CCNJ, CEBPA,
HIRA, IRF6, FLJ22184, PLCB3, GNE, SERPINA5, UAP1L1, RLF, EEIG1, WDR62, FBXL6, SMARCB1, FBXO31, DHRS11, CST6, HP1BP3, GUCY1B2, PODXL2, ZNF423, TRPM4, MCOLN1, SLC2A6, RAB3IL1, CPTP
